Organism: Homo sapiens
Source: Enrichr library LINCS L1000 CRISPR KO Consensus Sigs
Set type: genes differentially expressed after knockdown, knockout, mutation or overexpression of the named gene
Resource: https://maayanlab.cloud/sigcom-lincs/#/Download

Up-regulated or higher (246):
ABHD3 ABLIM1 ACD ACKR3 ADIRF ADM AIM2 AKR1B10 AKR1C3 ALB ANKRD10 ANXA2 ANXA3 ARHGEF3 ARID5B ARMC1 ARNT2 ASF1A ASPM ASPN ATP6V1C1 BICD2 BID CA12 CA2
CA9 CAAP1 CADM1 CALML3 CANX CAV1 CAV2 CCNC CCNG2 CD40 CD58 CD9 CDS2 CEBPZ CENPE CERS2 CFD CHSY1 CLDND1 CLEC2B CLIC5 CLU COL14A1 COMMD10 COXFA4L2
CPB1 CPE CPT1A CRCT1 CSTA CTSV CXCL11 CXCL14 CXCL9 CYB5R4 CYP26B1 DCK DCPH1 DDX10 DDX21 DIPK1A DLG1 DNAJA3 DOCK9 DSG2 DSG3 E2F2 EAF2 EDNRB EGLN3
ENAH ENOPH1 EPS8L2 EXT1 EZR F2RL1 FAM3C FBXO21 FERMT1 FGFR2 FGFR3 FGL2 FKBP4 FOXO1 GCH1 GDPD3 GJA1 GMCL1 GNAQ GPX2 GRK5 GSTA1 GZMA GZMB HACD2
HACD3 HHEX HILPDA HK2 HMOX2 HOXC6 HSPA6 HYOU1 IFI27 IGF2BP3 IL15RA IL32 ITGA6 ITIH5 ITSN2 JAG1 JCHAIN KANK1 KCTD9 KDM6A KIF18A KLHL9 KRT13 KRT14 KRT23
KRT6A KRT6B LEF1 LGALS4 LMBRD1 LSM5 LUM LY96 LYPLA1 LYZ MAGEA12 MAGEA3 MAGEA4 MAGEA6 MAN2A1 MDFIC MKKS MMP2 MNAT1 MRPL18 MT1X MTCL1 MTUS1 MTX2 MXI1
MYBL1 NAT1 NCK1 NDRG1 NDUFAF4 NHERF1 NIT1 NTS NUP37 ORC1 OSBPL10 OSTM1 P2RY14 PALLD PCNA PDGFD PERP PEX3 PFDN4 PHLDA1 PIGB PKP2 PLEKHJ1 PLS1 PLS3
POLR3G POSTN PRMT3 PTHLH PTK2 RAB29 RAMP3 RAPGEF5 RBM34 RBM47 RCN2 RFC5 RGS13 RGS5 RIDA RNF128 RNF13 RRAS2 SCGB1D2 SCGB2A2 SEL1L SERPINA1 SH3YL1 SLC16A1 SLC22A5
SLC2A1 SLC30A1 SLC31A2 SLC38A1 SLC39A14 SLC39A6 SLC6A8 SLCO4A1 SMC1A SPINK1 SPP1 SPRR1A SPRR1B SPRR2B SPRR3 STC2 STX7 SUCLA2 SULT1C2 SWAP70 TAP1 TCEA1 TCF4 TCP1 TERF1
TGFA TGIF1 THBD THBS2 TMEM106B TMEM14A TMEM176A TMEM176B TMEM50B TMEM70 TMT1A TP63 TPD52 TPD52L1 TRAPPC2 TRIB3 TSPAN13 TSPAN7 UMPS VPS28 ZDHHC13

Down-regulated or lower (243):
PIK3R1, ZNF432, TUBA1A, MDK, NR2F1, TSPAN8, JUNB, PCP4, ADRB2, SIX2, TIMP4, CHI3L1, CDKN2A, OAS2, AK1, DUSP2, COLEC12, PRUNE2, MOXD1, IRX5, AGR2, KLF10, BASP1, PROM1, PLAUR,
A2M, RGS3, IRS2, ZBTB10, DNAJC12, TNC, PTX3, GPC4, ATP8A1, YPEL5, TENT5A, TPST1, TMC5, CP, FPGS, MYBPC1, HEY1, MLF1, LCN2, BNIP3L, PLAC8, CAPZB, TCIM, NPTX2, SOX11,
SRGN, KRT7, ALDH1A3, MGLL, NPY, FTH1, SPON1, SRPX, LGALS1, PEG10, SPRY4, APOD, CKAP4, APLP2, SORL1, SLC47A1, EDNRA, SRC, FBN2, GABARAPL1, NR4A3, NXN, PRSS21, PEG3, ACTG2,
ACTN2, BIN1, CHL1, MAGED1, CHN2, RAB13, NUPR1, SLC44A4, HOXB13, CYBA, TGFBI, NCKAP1L, MX1, RELB, ABCC3, CD83, AQP4, RPS6KA1, KCND3, MAP1B, SNAP25, IFITM3, RHOBTB3, CD59, P4HA1,
MSRB2, GFAP, PTP4A2, MMP7, CLDN4, COL4A5, HMGCL, CXCL1, SETMAR, RARRES1, ATP2B1, RGS10, CD52, CXCL8, OXTR, UCHL1, LAT2, NEFH, MAP9, CNR1, ZIC1, G0S2, GUCY1A1, BRINP1, EIF1AY,
CYBRD1, MEIS1, CNPY3, DRC8, BHLHE41, SERPINB6, DUSP6, NAV3, PAEP, GNAS, SEZ6L2, FXYD6, RHOBTB1, TNFAIP3, IFI44, TSC22D1, DES, ZFP36L1, NME5, PUF60, PAMR1, ZNF331, UBE2L6, CPM, RAMP1,
LAPTM5, DLK1, SERPINF1, SMARCA1, TFPI2, MLPH, IER5, DUSP10, CKB, OAS1, DDX3Y, ZW10, CACNB2, ANXA6, SPA17, PSMD3, ETFB, CYP1B1, LPL, PDLIM3, EGR3, TBC1D8, CYP27A1, LTF, RBP1,
RPS4Y1, SEMA4C, EMX2, ATXN1, MSMB, BBOF1, ATF3, EFHC2, ASRGL1, EFHC1, SH3BGRL, SYNM, NR4A2, HAMP, DLST, SFTPA2, FOSB, EFNB2, SCG5, ISG15, CLDN3, PENK, CLGN, GREB1, KDM5D,
ARMCX1, CX3CR1, PADI2, SASH3, SNX6, NR1D2, TMEM231, PCSK1, FOLR1, RGS2, VWA5A, SCGB1A1, IFI44L, DIRAS3, IFIT1, SRPX2, CSRP1, WLS, DPYD, NEBL, CD300A, TSPYL5, CLPX, TNIK, REEP1,
CREB3L1, ACTA2, PTN, NBL1, FOSL1, PHYH, GALNT7, MAOA, LGR5, FAM171A1, NRIP3, FJX1, DNALI1, TGM2, FOXJ1, IFI6, ERP29, FAM114A1

Gene set: ROR2
